# Esmolol (hydrochloride)_SW1417

Organism: Homo sapiens
Source: Harmonizome dataset Tahoe Therapeutics Tahoe 100M Perturbation Atlas
Set type: drug perturbation
Association: gene-drug perturbation associations by differential expression of gene following drug perturbation
Measurement: gene expression by RNA-seq

Esmolol (hydrochloride) perturbation in SW1417 cell line (Tahoe Therapeutics)

Increased expression (100):
MAML2 BCL2L1 MACC1 AGAP1 IMMP2L GAPDH SDK1 NFAT5 FTH1 VCL CEMIP EHBP1 PTPRN2 EGR1 SLC2A1 NCEH1 PABPC1 RPS6 FAT1 NEBL MGAT5 FNDC3B ZBTB20 PRELID2 SRRM2
EZR GPRC5A RUNX1 MYO1E HSP90AA1 EPB41L1 EXOC4 PMEPA1 DCBLD2 DLG1 CUX1 RPL28 MYOF ROCK2 OSBPL10 SLC12A2 LPP TNFRSF21 GMDS SAMD4A ASAP1 CDC42BPA TGFA TBC1D5 PATJ
TEAD1 PCSK5 LOC102724023 APLP2 SLC20A2 KRT18 H1-0 RAD51B CLDN4 PKP4 ETV6 TRIO PPDPF PCLO ZBTB38 FRMD5 RNF213 SMURF2 PTPRK STC2 LDHA CMIP MSI2 PARP14 TOP1
SHB CTDSPL CTNNA2 SEPTIN9 GOLGB1 STAT1 WWC1 ARHGAP32 GPHN TIMP2 TMF1 NFIA SVIL NR6A1 SEMA3B SHANK2 RALY ZSWIM6 HIVEP2 BBX MYH14 ZNRF3 PARD3B NKD1 HM13

Decreased expression (100):
- TMSB10 (thymosin beta 10)
- PTMA (prothymosin alpha)
- HSPA5 (heat shock protein family A (Hsp70) member 5)
- UBC (ubiquitin C)
- MATR3 (matrin 3)
- KDM3A (lysine demethylase 3A)
- ARL6IP1 (ARL6 interacting reticulophagy regulator 1)
- RAD21 (RAD21 cohesin complex component)
- KMT2E (lysine methyltransferase 2E (inactive))
- HNRNPA2B1 (heterogeneous nuclear ribonucleoprotein A2/B1)
- CALM2 (calmodulin 2)
- RBM39 (RNA binding motif protein 39)
- NPM1 (nucleophosmin 1)
- NAMPT (nicotinamide phosphoribosyltransferase)
- EPCAM (epithelial cell adhesion molecule)
- FXR1 (FMR1 autosomal homolog 1)
- RPS27A (ribosomal protein S27a)
- ZNF292 (zinc finger protein 292)
- USP3 (ubiquitin specific peptidase 3)
- CTNNB1 (catenin beta 1)
- OGA (O-GlcNAcase)
- CAPZA2 (capping actin protein of muscle Z-line subunit alpha 2)
- RYBP (RING1 and YY1 binding protein)
- GARS1 (glycyl-tRNA synthetase 1)
- RHEB (Ras homolog, mTORC1 binding)
- SLC20A1 (solute carrier family 20 member 1)
- EIF4A2 (eukaryotic translation initiation factor 4A2)
- DDX3X (DEAD-box helicase 3 X-linked)
- NDFIP1 (Nedd4 family interacting protein 1)
- FMR1 (fragile X messenger ribonucleoprotein 1)
- HNRNPH1 (heterogeneous nuclear ribonucleoprotein H1)
- EPS8 (EGFR pathway substrate 8, signaling adaptor)
- HBP1 (HMG-box transcription factor 1)
- HNRNPU (heterogeneous nuclear ribonucleoprotein U)
- RAB1A (RAB1A, member RAS oncogene family)
- MARCHF6 (membrane associated ring-CH-type finger 6)
- UGCG (UDP-glucose ceramide glucosyltransferase)
- SLC25A36 (solute carrier family 25 member 36)
- ACSL3 (acyl-CoA synthetase long chain family member 3)
- AHNAK (AHNAK nucleoprotein)
- TOP2B (DNA topoisomerase II beta)
- ABI1 (abl interactor 1)
- TRA2A (transformer 2 alpha homolog)
- HMGB2 (high mobility group box 2)
- NCKAP1 (NCK associated protein 1)
- FNBP1L (formin binding protein 1 like)
- CANX (calnexin)
- TFG (trafficking from ER to golgi regulator)
- YWHAZ (tyrosine 3-monooxygenase/tryptophan 5-monooxygenase activation protein zeta)
- VAPA (VAMP associated protein A)
- SERINC3 (serine incorporator 3)
- LUC7L3 (LUC7 like 3 pre-mRNA splicing factor)
- TMSB4X (thymosin beta 4 X-linked)
- ZNF706 (zinc finger protein 706)
- ELF3 (E74 like ETS transcription factor 3)
- PPP2CA (protein phosphatase 2 catalytic subunit alpha)
- LMTK2 (lemur tail kinase 2)
- JAK1 (Janus kinase 1)
- PERP (p53 apoptosis effector related to PMP22)
- MEF2A (myocyte enhancer factor 2A)
- CMTM6 (CKLF like MARVEL transmembrane domain containing 6)
- OSER1 (oxidative stress responsive serine rich 1)
- MTF2 (metal response element binding transcription factor 2)
- UBQLN1 (ubiquilin 1)
- SLC3A2 (solute carrier family 3 member 2)
- CHMP2B (charged multivesicular body protein 2B)
- ITGB1 (integrin subunit beta 1)
- S100A10 (S100 calcium binding protein A10)
- PDS5B (PDS5 cohesin associated factor B)
- GNA13 (G protein subunit alpha 13)
- PELI1 (pellino E3 ubiquitin protein ligase 1)
- RPL4 (ribosomal protein L4)
- H3-3B (H3.3 histone B)
- CCND1 (cyclin D1)
- VPS26A (VPS26 retromer complex component A)
- RRAS2 (RAS related 2)
- FTL (ferritin light chain)
- WAC (WW domain containing adaptor with coiled-coil)
- ZNF207 (zinc finger protein 207)
- RYK (receptor like tyrosine kinase)
- HNRNPK (heterogeneous nuclear ribonucleoprotein K)
- PLEKHB2 (pleckstrin homology domain containing B2)
- SERINC1 (serine incorporator 1)
- LRRFIP2 (LRR binding FLII interacting protein 2)
- COPB2 (coat protein complex I subunit beta 2)
- EIF1 (eukaryotic translation initiation factor 1)
- MKLN1 (muskelin 1)
- RPS24 (ribosomal protein S24)
- AGFG1 (ArfGAP with FG repeats 1)
- GADD45A (growth arrest and DNA damage inducible alpha)
- ANKRD28 (ankyrin repeat domain 28)
- PAWR (pro-apoptotic WT1 regulator)
- XPO1 (exportin 1)
- RPL14 (ribosomal protein L14)
- ZFAND3 (zinc finger AN1-type containing 3)
- PALS2 (protein associated with LIN7 2, MAGUK p55 family member)
- UBE2V1 (ubiquitin conjugating enzyme E2 V1)
- PPP2R5E (protein phosphatase 2 regulatory subunit B'epsilon)
- PPP1CB (protein phosphatase 1 catalytic subunit beta)
- RPL5 (ribosomal protein L5)
